Clomethiazole
Homo sapiens, Enrichr library LINCS L1000 Chem Pert Consensus Sigs

Set type: genes differentially expressed after treatment with a drug or compound
Resource: https://maayanlab.cloud/sigcom-lincs/#/Download

Up-regulated or higher (250):
CREB5, CXCL2, CALML5, CRABP1, GPR37, LPL, AZGP1, COX6A2, SCRG1, HNMT, FCER1A, L1TD1, MYH7, NAT1, ANKRD46, ZNF107, TNNI1, PPBP, SERPINA3, CHPT1, ACTA1, KLHL41, MOB4, PGF, DLD,
PCNA, GNAS, ALB, PTH2R, CENPU, DNAJB6, BTBD3, GTPBP8, CNR1, UBR7, SACS, TNNI2, CXCL14, P2RX5, RYR1, CHMP6, NDUFAF1, CFHR5, ORM1, HIGD1A, CAPRIN2, GOLT1B, NOTCH1, USP7, TNNC1,
DSG1, TNFRSF17, CKAP2, CHI3L1, BMP7, SLC20A1, PTX3, CASQ1, ITIH3, SPINK1, SCGB2A2, CCN6, LECT2, P2RY14, TIMM17A, TNFSF11, FABP4, LRRC17, MAP3K7CL, CLPX, CPB2, SELENOP, MBL2, HELLS, SERPINA1,
SPCS3, CD36, CD96, PPARG, TFPI, DENND1B, BEX3, E2F2, AMBP, PCLAF, AGA, SH3BGR, DEPP1, MCAM, MYH2, MEOX1, IL13RA2, AMDHD2, DCPH1, TMEM204, SLC2A2, HBB, RGS13, TMT1A, UCHL3,
SORL1, ITM2C, APOA1, TNNT3, PRKCQ, PRDX2, SULT2A1, MOXD1, COPS7A, TLR4, DTL, THBS2, ENPEP, MYOZ2, NPY1R, TRDN, CXCL12, TNNT1, AADAC, EFNA4, GC, CX3CL1, ARPP19, GPR171, MYOT,
NUSAP1, DLC1, ARG1, SERPINC1, APOB, POLG2, LYZ, BBOX1, KPNA3, TACC3, IFRD2, MAGEA11, MRPS28, CLU, ZNF22, LPXN, GALNT6, ACAA2, RUFY3, UGT2B4, STK17A, MYL2, DOK5, TCN1, RIDA,
APOC3, KLRF1, NUP85, JAM3, CNOT4, HEY2, IL32, ADH1B, TGFBI, GSPT2, ALG5, SYNPO2L, SLN, BAALC, ADAM19, MRPL15, F13B, MB, ENDOD1, ADH1A, CA3, RAP2A, ABCB4, GTF3A, DNAJA3,
RAP1GDS1, DHRS2, IL27RA, NEBL, POLE2, TAF9, MYBL1, NNMT, MYL1, CR2, GATM, SLC12A2, NDE1, CDC20, TM2D3, MEOX2, PTPRZ1, MYBPC2, TNNC2, SGCG, WBP4, BIRC3, GGH, SDC2, RFC3,
PURA, FABP7, NES, PBK, TGDS, RFTN1, ABAT, ECI2, FOXG1, C4BPA, VCAM1, TSPAN5, CA2, MYBPC1, ERGIC2, ABCB1, ATP2A1, TPM3, TXNDC9, MRPS31, GBE1, MLH1, TLE4, EGR3, SCGB1D2,
SMPX, FMO3, TIMP3, ALDH1L1, ASPN, HEY1, PLCB1, TF, FKBP11, TFF3, CSRP3, CDC25B, MRPS33, FGF13, CLDND1, AKR1C3, RELB, JCHAIN, MUC5B, BHMT2, TTN, CFI, TTYH1, CD1E, CDO1

Down-regulated or lower (250):
CAPG, TGM2, SLC5A6, TRAPPC3, CEACAM6, RHOB, DUSP5, STXBP2, STAT3, IKZF1, CYP51A1, HDGFL3, PPL, CTSZ, SLC7A8, EHBP1, AKR7A2, PHIP, MBTPS1, BSPRY, RIPK2, DSP, BST2, LITAF, SIK1,
S100A6, IFIT2, TPSAB1, MYH10, PRAME, GPRASP1, CFB, RIN2, PTGIS, NEFH, MAPK13, CRTC3, S100A8, TNFAIP2, S100A9, BMP4, NUDT3, STEAP1, MYLK, CITED2, TBC1D9, EIF2S3, WWOX, NBPF10, GSDME,
HERPUD1, CLDN4, FTH1, PHACTR4, MMP12, ADCY1, IGFBP5, IDO1, TPM4, KYNU, SLC25A36, XAF1, NCAM1, BTG1, MX1, FLNA, STC1, ICA1, KRT19, GGA1, SERPINB2, GATA2, FCER1G, CAV1, CD177,
B3GNT2, OAS3, MYH11, VCL, GNAI1, SLC7A7, ERMP1, MLF1, CSTA, DDAH2, DCHS1, LYN, RAB25, DLG5, MEIS1, RND3, SAT1, RNASE3, AKR1B1, SHTN1, COLEC12, IGF2BP3, NT5E, CDA, PRELP,
F3, PERP, MXRA5, SVIL, MMP1, NR4A2, MALL, OSR2, LCN2, SLC25A6, PDP1, CRISPLD2, TMEM35A, SORD, HDDC2, IRS2, SPRR1B, PLXNB2, GSTP1, PCP4, ALOX5AP, EPS8L2, PLAGL2, G3BP1, CAMK2N1,
MEIS2, PPP1R15A, ADM, JUNB, KANK2, CACNA1A, NUMA1, PAX8, HEBP2, HMGA1, PMP22, CAPNS1, SEMA3C, PCDH7, ITGAM, PDE8B, TSPO, SPRR3, MEF2C, PI3, PXN, FBLN1, PRPF4, TGFB1, COG7,
CRISP3, LCP2, HNRNPL, ZCCHC14, ISG15, CARMIL1, TLK2, HNRNPH1, EHMT2, ISL1, PFN2, NEU1, G0S2, SYT1, RAB5C, CTSH, IL1RN, LTA4H, DNAJC6, PRKCH, IL1B, CDC42SE1, CHGB, VAT1, APOD,
COL5A1, HSPA12A, AHCY, CNN1, JUP, GADD45A, ARHGAP17, VAMP8, NINL, MN1, ST18, PEG3, NPY, INA, SLC3A1, DDIT4, ACACA, OAT, HMG20B, CAPRIN1, PBX3, TMC5, COL4A5, SCPEP1, HNRNPA0,
GALNT14, NTS, RARRES1, SPOP, TOX3, ANXA4, BASP1, TKTL1, SPINT2, SNAP25, PLBD1, RNASE2, FOSL2, DEFB1, COCH, SRC, PRUNE2, MAN1C1, SLIT2, KCNMB1, RNF167, STMN2, TMEM164, CKB, S100A7,
TAF1, GNG4, DDIT3, CTNNB1, DDX42, CDH1, SFN, ZSWIM8, DBI, GNA11, SMARCA1, NAV2, EPCAM, RAB31, TCEAL2, CYBA, NID2, PROM1, NDRG1, MAP7, CD14, PEG10, HDAC9, TPSB2, SCG2
